Gene list: LRRK2 knockdown 96h A375
Species: Homo sapiens
Database: Enrichr library L1000 Kinase and GPCR Perturbations
Set type: genes differentially expressed after knockdown, knockout, mutation or overexpression of the named gene
Resource: https://clue.io/

Up-regulated or higher (300):
ABCA5, ABCC5, ABCD4, ACVR2A, ADARB2, ADRA2B, AKAP17A, ALK, ANAPC13, ANK3, ANKRD46, APEX2, APOE, ASB6, ASMTL-AS1, ATAD2B, ATG10, ATG4B, ATP4B, AVPR2, B3GALT2, BTN2A3P, C2orf42, CA5B, CA7,
CALCR, CAPN15, CASP5, CBLB, CCDC57, CCDC93, CDADC1, CDK2, CDKL1, CDX4, CETN3, CHRND, CHST5, CLCNKB, CMKLR1, COA1, CPT2, CPTP, CRYBG2, CSF2, CUBN, CXCR6, CYSLTR1, DBP, DBT,
DCAF4, DCAKD, DCTN5, DDR1-DT, DGKE, DMAC2, DNAH17, DNAJC16, DNAJC28, DOCK6, DUSP11, DUX4L8, EFNB1, EIF3F, ELP6, EMX1, ENTPD5, EPS15L1, EVC, EXOSC1, FAABTP, FARP2, FBXO46, FER1L4, FEZF2,
FGF21, FGF8, FKBP14, FLJ11292, FLJ13224, FOXC2, FOXD2, FTL, FUT9, FZD3, GABPB1, GALK2, GATA2, GCK, GFOD3P, GHR, GNL3L, GPC1, GPHN, GPR20, GPR32, GPR63, GRIA1, GRIA3, GRIK1,
H2BC15, HABP4, HARS2, HCG4, HCRTR1, HES2, HIF1AN, HOXA2, HOXA6, HOXD12, HOXD9, HPS1, HPS6, HSD17B1, HTR1F, HTR7, IFNA2, IFT38, IGHMBP2, IKBKG, IL3, IMPA1, IMPG2, INO80D, INPP1,
INSL3, KATNBL1, KATNIP, KCNJ14, KCNK10, KCNQ1, KIF1A, KIR2DL4, KLF12, KPNA6, KRT84, KRT8P12, LAMA2, LARGE1, LARS2, LHCGR, LILRP2, LOC100294145, LOC257152, LOC389906, LOC57399, LY6G6E, MAEA, MFNG, MOCS1,
MRPL20, MSH4, MTERF4, MYF5, MYLK3, MYNN, NAA60, NAV3, NDUFV1, NEK3, NENF, NEU2, NEUROD4, NHLRC2, NIPBL, NMRK2, NOL9, NPHS1, NSUN3, NSUN7, NTF3, OCM2, PAFAH2, PAPOLG, PARP11,
PARVA, PARVB, PCDHGA1, PCGF2, PDGFRA, PEF1, PFKFB2, PHC3, PKD1L1-AS1, PLA2G2E, PLEKHG3, PLLP, PLOD3, POLDIP3, PPARA, PPIEL, PPIL6, PPP1R8, PPP4R4, PRDM9, PRR5, PRR5L, PRRC2B, PSG11, PTPN1,
PTPN18, PWAR5, PYY, RAD52, RASSF8, RBPJL, RNF216, RNF40, RORB, RPL22, RPL23AP53, RPS20, RPS2P45, RPS6KA6, RPSA, SCIN, SCNN1G, SDHD, SENP6, SEPHS2, SLC1A4, SLC22A11, SLC22A8, SLC2A8, SLC45A2,
SLC52A1, SLC66A3, SLC9A2, SMC5, SMG6, SOCS1, SOX1, SPACA1, SPATA2, SPATA31C2, SPHK2, SPIDR, SPIN2A, SRSF11, STK3, SUCLA2, SURF1, SZRD1, TACR1, TBC1D17, TBC1D22B, TBX1, TECTA, TEX11, TIMM50,
TLL1, TLL2, TMEM238L, TMEM51, TMLHE, TNFRSF14, TNIP2, TOR1B, TP63, TRBV10-2, TRPC3, TSR2, TULP1, TXLNA, USP22, VN1R1, VPS13B, VTI1B, WARS2, WDCP, WIZ, WNT11, WNT2B, XCL1, XKR8,
XRCC4, YY2, ZBED1, ZBTB3, ZDHHC18, ZFYVE26, ZMYM6, ZNF112, ZNF142, ZNF235, ZNF460, ZNF480, ZNF484, ZNF493, ZNF500, ZNF549, ZNF576, ZNF606, ZNF613, ZNF614, ZNF764, ZNF79, ZP2, ZSCAN26, ZZEF1

Down-regulated or lower (300):
ABCB9, ABI2, ACE, ACTL6B, ADAM2, ADAM20, ADAM22, ADAMTS7, ADCY10, AGFG2, AKAP6, AMELY, ANKLE2, ANP32CP, APBB1, APOL5, ARMCX4, ASB4, ASCL3, ASIC4, ASIP, ATP2B2, ATP2B3, ATXN8OS, AVPR1A,
B3GALT5, BAIAP3, BEAN1, BPY2, BRS3, CACNA1C, CACNA1F, CACNA1I, CACNG2, CANX, CAPN11, CAPN7, CARD10, CCDC40, CCZ1, CDC20, CDH20, CDK5RAP2, CDK7, CDON, CEACAM3, CELSR3, CERNA1, CFL1, CHD5,
CHRD, CHRNA2, CHRNA4, CHRNB4, CLSPN, CMA1, CNTN6, CRHR1, CRHR2, CRKL, CRYBA1, CRYGB, CT62, CTAGE11P, CYP2A13, DAGLA, DEDD, DKFZP434A062, DLGAP1, DNAAF8, DRD4, EEF1A1, EEF1G, EPB41L4A, EPHB2,
FAM153A, FBXO22, FBXO41, FFAR3, FKBP6, FOXE3, FOXN1, FRMD4B, GABRD, GABRQ, GDAP1L1, GHSR, GIGYF2, GJA5, GLRA2, GNAS, GNAT2, GP6, GPLD1, GPR12, GPR3, GPR31, GPR45, GPX5, GRIK3,
GRIK5, GSN-AS1, GUCA1B, H2AC16, H2BC13, H4C2, H4C4, H4C6, H4C7, HCG9, HDAC6, HDGFL3, HEYL, HRH3, HS3ST3B1, HTR4, IFNA7, IGHG1, IPO9, IQSEC2, KCNA2, KCNC4, KCNE1, KCNH6, KCNK13,
KCNV1, KHDC4, KIAA0408, KIAA1654, KIF24, KIR3DX1, KLF8, KRT35, KRT76, KRTAP1-3, KRTAP2-4, LARP4B, LATS1, LDHAL6B, LIMD1, LIMK1, LOC100131532, LOC80054, LOXL3, LPO, LRCH4, LRRC3, MAGEB3, MAML3, MAN1A2,
MAST1, MC3R, MCHR1, MGAT5, MMP17, MMP20, MORC1, MS4A2, NHLH1, NKX6-1, NME8, NPAT, NPHP1, NPVF, NR6A1, NTN1, NUDT7, OLAH, OPN1SW, OPRL1, OPRM1, OR10C1, OR10H2, OR11A1, OR1D2,
OR1E1, OR2H1, OR2J3, OR2S2, OR6A2, OR7A10, OR7A17, OR7A5, P2RX1, P2RX2, P2RY6, PACC1, PADI4, PARD6A, PAX4, PAX5, PAX7, PBRM1, PCDH1, PCDHA3, PCDHA5, PCMT1, PCNX2, PFKFB4, PGP,
PHF2, PHTF2, PLA2R1, PLCB2, PLCH1, PLPPR2, PNPLA2, POM121L9P, PPBPP2, PPEF2, PPP2R5A, PRKCE, PROP1, PRPS1L1, PSME2, PSORS1C1, PTPRJ, PTPRN, RCE1, RCVRN, RFC1, RHAG, RIC3, RNF122, RPL21,
RPL23A, RPL27, RPL30, RPL32, RPL37, RPL41, RPL7A, RPL9, RPLP0, RPLP1, RPN1, RPS13, RPS15, RPS15A, RPS18, RPS23, RPS27, RPS29, RXFP3, S1PR2, SCAND2P, SCCPDH, SEMA6C, SEMA7A, SETD2,
SIGLEC5, SLC1A6, SLC24A2, SLC25A30, SLC25A31, SLC25A42, SLC30A5, SLC6A6, SLC8A1, SLC8A2, SMR3A, SPAM1, SPINT3, SRSF9, TAS2R13, TAS2R14, TAS2R7, TAS2R8, TCL6, TFDP3, TIMP1, TLE6, TNK2, TPSD1, TPT1,
TRAV8-3, TRIM10, TRIM17, TRIM3, TRIM48, TRPV5, TSNAXIP1, TTC22, TUB, TUBA8, TUBB1, UCP3, ULK4, UNC93A, USP27X, USP29, WNT6, WSCD2, XCR1, YY1AP1, ZNF221, ZNF287, ZNF335, ZNF510, ZNF821
